Signature: ERLOTINIB
Species: Homo sapiens
Database: PTMsigDB
Category: sites that change under a drug in P100 assays

Proteins with sites that go up (106):
- CTCF (CCCTC-binding factor): T374 up
- CAAP1 (caspase activity and apoptosis inhibitor 1): S312 up
- MARCKSL1 (MARCKS like 1): S36 up
- PREX1 (phosphatidylinositol-3,4,5-trisphosphate dependent Rac exchange factor 1): S319 up
- IGF2R (insulin like growth factor 2 receptor): S2409 up
- VEPH1 (ventricular zone expressed PH domain containing 1): S430 up
- SYNPO (synaptopodin): S804 up; S525 up
- RBM26 (RNA binding motif protein 26): S127 up
- EDC3 (enhancer of mRNA decapping 3): S161 up
- DYNC1LI2 (dynein cytoplasmic 1 light intermediate chain 2): S383 up
- SLC4A1AP (solute carrier family 4 member 1 adaptor protein): S82 up
- SMAD9 (SMAD family member 9): T136 up
- PTGES3 (prostaglandin E synthase 3): S113 up
- AKAP13 (A-kinase anchoring protein 13): S1565 up
- CLIP1 (CAP-Gly domain containing linker protein 1): S204 up
- MTA1 (metastasis associated 1): T564 up
- GON4L (gon-4 like): S1255 up
- RANBP2 (RAN binding protein 2): S788 up
- UBAP2 (ubiquitin associated protein 2): S473 up
- MAP1A (microtubule associated protein 1A): S1172 up
- TLE1 (TLE family member 1, transcriptional corepressor): S286 up
- USP24 (ubiquitin specific peptidase 24): S1299 up
- AFDN (afadin, adherens junction formation factor): S1107 up
- SRGAP2 (SLIT-ROBO Rho GTPase activating protein 2): S916 up
- LRRFIP1 (LRR binding FLII interacting protein 1): S120 up
- PJA2 (praja ring finger ubiquitin ligase 2): S309 up
- SIN3A (SIN3 transcription regulator family member A): S860 up
- NOC2L (NOC2 like nucleolar associated transcriptional repressor): S56 up
- SREK1 (splicing regulatory glutamic acid and lysine rich protein 1): T363 up
- AMPD2 (adenosine monophosphate deaminase 2): S168 up
- RPS29 (ribosomal protein S29): S9 up
- RGPD3 (RANBP2 like and GRIP domain containing 3): S789 up
- ZNF592 (zinc finger protein 592): S322 up
- MTFR1L (mitochondrial fission regulator 1 like): S238 up
- SURF6 (surfeit 6): S74 up
- RBM15 (RNA binding motif protein 15): S765 up
- KCTD12 (potassium channel tetramerization domain containing 12): S185 up
- ARFGAP1 (ARF GTPase activating protein 1): S361 up
- CWC22 (CWC22 spliceosome associated protein): S829 up
- ZC3H18 (zinc finger CCCH-type containing 18): S868 up; S487 up
- FOXN3 (forkhead box N3): S448 up
- MTDH (metadherin): S298 up
- LMNB1 (lamin B1): S23 up
- SMAD3 (SMAD family member 3): T132 up
- TRAFD1 (TRAF-type zinc finger domain containing 1): S327 up
- FDX1 (ferredoxin 1): S63 up
- PPIG (peptidylprolyl isomerase G): S687 up
- CD2AP (CD2 associated protein): S510 up; S224 up
- MAP7D1 (MAP7 domain containing 1): S399 up
- DYNC1LI1 (dynein cytoplasmic 1 light intermediate chain 1): S510 up
- PRP4K (pre-mRNA processing factor kinase PRP4K): S277 up; Y849 up
- RAPGEF6 (Rap guanine nucleotide exchange factor 6): S1094 up
- EDC4 (enhancer of mRNA decapping 4): S844 up
- VASP (vasodilator stimulated phosphoprotein): S239 up
- HMGA1 (high mobility group AT-hook 1): S44 up
- NCAPH (non-SMC condensin I complex subunit H): S81 up
- SIK2 (salt inducible kinase 2): S587 up
- SRCAP (Snf2 related CREBBP activator protein): S2430 up
- DLGAP5 (DLG associated protein 5): S830 up
- RAI1 (retinoic acid induced 1): S1164 up
- MAST2 (microtubule associated serine/threonine kinase 2): S1429 up
- RALBP1 (ralA binding protein 1): S645 up
- BCLAF1 (BCL2 associated transcription factor 1): S268 up
- PRKAB2 (protein kinase AMP-activated non-catalytic subunit beta 2): S108 up
- WRNIP1 (WRN helicase interacting protein 1): S65 up
- CDC42EP3 (CDC42 effector protein 3): S144 up
- ABLIM3 (actin binding LIM protein family member 3): S394 up
- SRRM1 (serine and arginine repetitive matrix 1): S450 up
- NFRKB (nuclear factor related to kappaB binding protein): S298 up
- RPS8 (ribosomal protein S8): T130 up
- U2SURP (U2 snRNP associated SURP domain containing): S67 up
- SEPTIN9 (septin 9): S85 up
- BBX (BBX high mobility group box domain containing): S243 up
- CNOT12 (CCR4-NOT transcription complex subunit 12): S1652 up; S1545 up
- HNRNPA2B1 (heterogeneous nuclear ribonucleoprotein A2/B1): S225 up
- TNIK (TRAF2 and NCK interacting kinase): S769 up
- TBC1D9B (TBC1 domain family member 9B): S463 up
- MICAL3 (microtubule associated monooxygenase, calponin and LIM domain containing 3): S1310 up
- PCYT1A (phosphate cytidylyltransferase 1A, choline): S315 up
- PDS5B (PDS5 cohesin associated factor B): S1383 up
- HJURP (Holliday junction recognition protein): S412 up
- HP1BP3 (heterochromatin protein 1 binding protein 3): T51 up
- RPS6KA4 (ribosomal protein S6 kinase A4): S745 up
- RSBN1 (round spermatid basic protein 1): S547 up
- MARK3 (microtubule affinity regulating kinase 3): S400 up
- MYO18B (myosin XVIIIB): S2495 up
- CARMIL2 (capping protein regulator and myosin 1 linker 2): S1381 up
- PACSIN3 (protein kinase C and casein kinase substrate in neurons 3): S354 up
- SAFB2 (scaffold attachment factor B2): S444 up
- LMNA (lamin A/C): S404 up
- UBTF (upstream binding transcription factor): S389 up
- PABIR1 (PP2A Aalpha (PPP2R1A) and B55A (PPP2R2A) interacting phosphatase regulator 1): S143 up
- PLEKHO2 (pleckstrin homology domain containing O2): S390 up
- ARHGAP5 (Rho GTPase activating protein 5): S1195 up
- TP53BP1 (tumor protein p53 binding protein 1): S1094 up
- COBL (cordon-bleu WH2 repeat protein): S269 up
- PPP1R35 (protein phosphatase 1 regulatory subunit 35): S52 up
- PPFIBP1 (PPFIB scaffold protein 1): S37 up
- EIF3F (eukaryotic translation initiation factor 3 subunit F): S258 up
- ATG16L1 (autophagy related 16 like 1): S268 up; S287 up
- NAP1L1 (nucleosome assembly protein 1 like 1): S69 up
- JPT1 (Jupiter microtubule associated homolog 1): S87 up
- TACC1 (transforming acidic coiled-coil containing protein 1): S10 up
- CCDC9B (coiled-coil domain containing 9B): S201 up
- PPP1R18 (protein phosphatase 1 regulatory subunit 18): S530 up
- HRC (histidine rich calcium binding protein): S221 up

Proteins with sites that go down (89):
- SLAIN2 (SLAIN family member 2): S366 down
- MTCL1 (microtubule crosslinking factor 1): S1541 down
- CTNND1 (catenin delta 1): S252 down
- IRS2 (insulin receptor substrate 2): S1109 down
- BUB3 (BUB3 mitotic checkpoint protein): S325 down
- CSNK2B (casein kinase 2 beta): S209 down
- MYH9 (myosin heavy chain 9): S1943 down
- SLC4A7 (solute carrier family 4 member 7): S242 down
- MYOF (myoferlin): S1915 down
- NPHP4 (nephrocystin 4): S142 down
- NOP2 (NOP2 nucleolar protein): S732 down
- TERF2IP (TERF2 interacting protein): S203 down
- PHC3 (polyhomeotic homolog 3): S842 down
- SETD2 (SET domain containing 2, histone lysine methyltransferase): S532 down
- NECTIN2 (nectin cell adhesion molecule 2): T459 down
- SRRM2 (serine/arginine repetitive matrix 2): T2289 down; S924 down; S876 down
- ADD1 (adducin 1): T724 down
- EEF2 (eukaryotic translation elongation factor 2): S279 down
- RBM14 (RNA binding motif protein 14): S627 down
- SPAG9 (sperm associated antigen 9): S203 down
- STMN1 (stathmin 1): S16 down
- KLC2 (kinesin light chain 2): S582 down
- TLE4 (TLE family member 4, transcriptional corepressor): S292 down
- PBK (PDZ binding kinase): T9 down
- TMEM184B (transmembrane protein 184B): S388 down
- BRD9 (bromodomain containing 9): S56 down
- TFAP4 (transcription factor AP-4): S124 down
- SHTN1 (shootin 1): S249 down
- ABL2 (ABL proto-oncogene 2, non-receptor tyrosine kinase): S620 down
- TP53I11 (tumor protein p53 inducible protein 11): S14 down
- DDX3X (DEAD-box helicase 3 X-linked): S594 down
- ADD3 (adducin 3): T691 down
- ANXA2 (annexin A2): Y24 down
- AHSG (alpha 2-HS glycoprotein): S138 down
- AJUBA (ajuba LIM protein): S263 down
- GSK3A (glycogen synthase kinase 3 alpha): Y279 down
- ABLIM1 (actin binding LIM protein 1): S655 down
- SF3B1 (splicing factor 3b subunit 1): T211 down
- NCOA5 (nuclear receptor coactivator 5): S126 down
- DTL (denticleless E3 ubiquitin protein ligase adapter): T429 down
- CHORDC1 (cysteine and histidine rich domain containing 1): T47 down
- RSL1D1 (ribosomal L1 domain containing 1): S427 down
- NUMBL (NUMB like endocytic adaptor protein): S224 down
- PLEKHA1 (pleckstrin homology domain containing A1): S332 down
- SPTAN1 (spectrin alpha, non-erythrocytic 1): S1217 down
- PLEKHA5 (pleckstrin homology domain containing A5): S855 down
- A9Z1X7: S547 down
- TRA2B (transformer 2 beta homolog): T201 down
- FXR2 (FMR1 autosomal homolog 2): S603 down
- DTD1 (D-aminoacyl-tRNA deacylase 1): S197 down
- SRSF11 (serine and arginine rich splicing factor 11): S483 down; T325 down
- NUP160 (nucleoporin 160): S1157 down
- REPS1 (RALBP1 associated Eps domain containing 1): S709 down
- MATR3 (matrin 3): S188 down
- CAPZA1 (capping actin protein of muscle Z-line subunit alpha 1): S9 down
- MACF1 (microtubule actin crosslinking factor 1): S4496 down
- SH3GL1 (SH3 domain containing GRB2 like 1, endophilin A2): S288 down
- ANAPC1 (anaphase promoting complex subunit 1): S688 down
- WIZ (WIZ zinc finger): S1134 down
- MICALL1 (MICAL like 1): S471 down
- MYBBP1A (MYB binding protein 1a): S1290 down
- DST (dystonin): S1382 down
- TUBA4A (tubulin alpha 4a): S340 down
- PHRF1 (PHD and ring finger domains 1): S973 down
- TCOF1 (treacle ribosome biogenesis factor 1): T310 down
- DOCK5 (dedicator of cytokinesis 5): S1860 down
- TUBA1B (tubulin alpha 1b): S340 down
- WAPL (WAPL cohesin release factor): S77 down
- DDX21 (DExD-box helicase 21): S71 down
- STAU2 (staufen double-stranded RNA binding protein 2): S455 down
- PCBP1 (poly(rC) binding protein 1): S264 down
- NOLC1 (nucleolar and coiled-body phosphoprotein 1): S397 down; S538 down
- MLF2 (myeloid leukemia factor 2): S238 down
- DDX3Y (DEAD-box helicase 3 Y-linked): S592 down
- RNPS1 (RNA binding protein with serine rich domain 1): S266 down
- SYNRG (synergin gamma): T1100 down
- PGM1 (phosphoglucomutase 1): S117 down
- H1-4 (H1.4 linker histone, cluster member): T18 down
- IQGAP3 (IQ motif containing GTPase activating protein 3): S1424 down
- CFL2 (cofilin 2): S3 down
- TMPO (thymopoietin): S306 down
- PHLDB1 (pleckstrin homology like domain family B member 1): S419 down
- AKAP12 (A-kinase anchoring protein 12): S612 down
- SPTBN1 (spectrin beta, non-erythrocytic 1): S2358 down
- ACIN1 (apoptotic chromatin condensation inducer 1): S216 down
- RIPK2 (receptor interacting serine/threonine kinase 2): S393 down
- MRE11 (MRE11 double strand break repair nuclease): S688 down; S689 down
- ILKAP (ILK associated serine/threonine phosphatase): S13 down
- PUM1 (pumilio RNA binding family member 1): S209 down

Proteins with sites that go both ways (7):
- GIGYF2 (GRB10 interacting GYF protein 2): S30 up; S236 down
- SMARCA4 (SWI/SNF related BAF chromatin remodeling complex subunit ATPase 4): S1417 up; T1423 down
- AHNAK (AHNAK nucleoprotein): S559 up; S135 down; S5763 up; S93 down; S115 up
- NUCLEOLIN (nucleolin multifunctional protein): T121 down; S619 up
- PLEC (plectin): T4030 down; S4382 down; S21 up
- NUMA1 (nuclear mitotic apparatus protein 1): S1862 down; S1225 up
- NPM1 (nucleophosmin 1): T199 up; S88 down
